Set: TSPAN10
Species: Homo sapiens
Database: Harmonizome dataset LINCS L1000 CMAP CRISPR Knockout Consensus Signatures
Description: tetraspanin 10.  (NCBI Entrez Gene Database, 83882)
Link: https://ncbi.nlm.nih.gov/gene/83882
Set type: gene perturbation
Association: gene-gene associations by differential expression of gene A following perturbation of gene B
Measurement: gene expression by L1000 assay

Increased expression (250):
CRYAB, HSPA1A, JMJD6, KRT14, CXCL14, CDKN1A, SCGB2A2, MX1, KLF6, KRT23, SCGB2A1, RBM34, MT1X, IFI27, CEACAM1, ECM1, PHLDA1, NPIPB3, SLPI, HSPB8, MBD1, PITX3, SCGB1D2, G0S2, CA2,
ISG20, HSPA2, PLIN2, ATF3, DDX21, IER5, SERPINA5, DEFB1, IFI6, BAMBI, NOLC1, ABLIM1, SERPINB2, ADM, POLR2D, AKAP12, MAP1LC3B, FABP5, PNMA2, CSRP2, RCAN1, MT1F, THBS2, HSPH1, KRT5,
HSPA6, PKD1P1, CXCL8, AZGP1, TUBB2A, MAP4K4, AREG, RAB11FIP1, COG7, CAPN3, PAPSS2, STK10, GPM6B, BLNK, IRF7, RRAGD, ACTA1, CLTB, MCL1, DNAJC2, TUBB2B, TNFRSF10B, SERPINA1, SLC2A10, IFIT3,
LCP1, HMOX1, AQP3, IFIT1, SPINK1, SLC2A3, IFRD1, SPRR3, PTHLH, FN1, F3, MVP, OGA, FABP4, SMAD3, LGALS3BP, RGS4, CHST15, TENT5A, ANK2, S100P, SP100, TRIM22, GABRP, SLC7A5,
APOD, PFKFB3, ATP8B1, RBMS1, TTC39A, HOXC10, MGLL, CRABP1, NPIPA1, UPP1, S100A10, IFI44L, TNIP1, MT1E, RNF125, MKNK2, BBOX1, RRAGC, ALB, GRN, MAOB, POSTN, DNAJA1, DNAJB1, RAB29,
ITM2C, S100A11, TACSTD2, PIP4K2C, CRABP2, SLC18A1, QPRT, MYBPC1, BEX1, MT1HL1, MT1H, DAB2, IL17RB, TNFAIP3, CNOT4, PEG10, BAG3, TTN, ZMAT3, PRR13, PROM1, PMAIP1, IL32, GPRC5A, CAST,
RFTN1, BMP2, PELI1, SWAP70, TRAF3IP2, IFI16, SP110, ZNF721, TGFBR3, PPP1R15A, INAVA, OPTN, SCUBE2, TNNC1, RRAD, ABAT, SAT1, OLFML3, CCN2, TARBP1, SUPV3L1, SYNM, SIRPA, RELB, MFAP3L,
RAB8B, LAMP1, MRPL18, ZNF160, DIPK1A, TCP1, FBXW7, AGT, NT5C2, DDIT3, EIF6, DNAJB2, HSPA8, FEM1C, PDZK1, PABPC4, KLHL41, RGS16, CYB5R2, EZR, ITPKB, ZC3HAV1, HTRA1, SOX10, RALB,
SLC2A1, SLN, ABCA8, PERP, RASSF2, RBM39, PLAAT3, XIC, TPBG, DUSP5, OXTR, VPREB1, SP140L, PLAUR, CD74, THBS4, MICAL1, DHRS2, KRT16, TM4SF1, LITAF, MAFF, RND3, CXCL2, ANXA1,
PTPRE, ZNF611, RIPK2, CDV3, KLF4, BIN1, WBP4, NDRG1, SH3BGR, IGF1R, MT2A, TSPAN3, PSMA7, TRIM29, TIMP2, MYL2, THBD, LTF, TUFT1, FLRT3, ZYX, INHBA, YWHAZ, IRF9, PLP1

Decreased expression (250):
GAPDH, AKR7A2, CXCL9, NMU, TMEM14B, PCP4, SLC37A4, CCDC85B, EPHB2, PRDX2, GCHFR, CDH3, AKR7A3, ID1, TMEM106B, COQ2, IDO1, PRUNE1, KIF20A, RAD23B, MRPL12, MAD2L1, LGR5, DPM3, MYO5C,
CCNA2, AGR2, NTS, KANK2, PPA2, NIPSNAP2, SYNGR3, CHKB, HMBS, TMEM158, OGFOD3, DCXR, ACTL6A, NPM3, IGFBP2, FASN, MCUB, DLGAP5, SPTSSA, RPS4Y1, FUCA1, SEC23A, SUB1, GNG10, RBM3,
CDC42EP3, LBR, CLGN, PRDX4, SLCO1B3, ALDH2, MS4A6A, RPS5, SOCS5, FABP6, XK, CDKN2C, PMP22, IFRD2, GET1, CCNB2, RARRES1, TMX1, TSPAN13, SGMS1, ZBTB18, RACGAP1, BIRC5, CPS1, RXRA,
CD46, TRMT5, PRKAR2B, ATF1, ACP3, INPP5A, CYBRD1, SREBF1, GMDS, PCGF2, DEK, SLC25A11, GNA11, CSGALNACT1, SELENBP1, DPYD, ENPP2, NEK2, KIF1B, DCK, HMGB3, THAP12, DDHD2, CASP10, MAOA,
P4HTM, HSD17B8, CPVL, LYZ, EPS8, CCL19, NUPR1, NBL1, LRBA, CHST2, MUC4, SELENOF, ZSCAN31, LEPR, SRP9, ITGAE, NR2F1, IMPA2, SAC3D1, FAM3C, DUT, RERE, FZD6, ALDH3A1, AZF1,
FBXO5, DEFA6, CHMP6, LOXL1, GNG11, INSIG1, NUSAP1, ELOVL6, KLHL23, IFT81, GSTA4, MNS1, MDFIC, CCDC47, PSMD3, CSRP3, CHN1, OLFM4, KYNU, TMEM165, SORD, SDHAF3, CBX3, KIF14, NUCKS1,
FAM13A, SFTPB, TM7SF2, SETMAR, CD40, MICU2, FASTKD3, NPY, DPYSL3, RNF144A, HLA-DMB, SKP2, UGT2B17, NCAPD3, OIP5, TMEM106C, LTBP2, ALDH3A2, PPP3CB, SPC25, REG3A, HADHA, PRC1, ANO10, COMMD8,
ARMCX5, CTSH, SPINT2, ECT2, ADI1, ITGB3BP, FIS1, CRLF1, MECOM, COL18A1, SSX2IP, SUCLG2, TGM2, STMN1, CD48, DEFA5, CAMKK2, FAM8A1, HMGN4, EFR3A, SIDT2, AMD1, RPL13, UBP1, ICMT,
CDC25C, SNCA, EML3, POLE2, DEGS1, RPS6KA5, TYMS, PTP4A2, RLIG1, RAMP1, NDUFA5, CLCA1, HMGN2, H2AX, CSTF2T, LSM2, RPL29, WFDC2, CAAP1, MPI, SLC2A4RG, ZNF184, COPS4, RPL10A, CENPX,
RTN1, SPA17, CD320, ELOVL5, ERLIN2, SKIC8, GNAO1, DEPDC1, REG1A, ALDH1A1, FANCL, RDH11, SPRY1, FOXA1, HLTF, MYCL, ZNF226, C2CD5, TOP2A, NCKIPSD, PYCR1, APIP, CST3, SELENOP, B3GNT1
